Gene set: camptothecin-2321
Species: Homo sapiens
Database: Harmonizome dataset CMAP Signatures of Differentially Expressed Genes for Small Molecules
Set type: small molecule perturbation
Association: gene-small molecule associations by differential expression of gene following small molecule perturbation
Measurement: gene expression by microarray

Increased expression (100):
RBMS2, HHAT, MUC5AC, SOCS1, RDH16, MAFF, CAMK2B, DDIT4, MIR22HG, HEXIM1, MAGEA6, RRAD, RPS4Y1, GADD45B, RASL11B, IER2, SNAI2, GADD45A, MAFB, JMJD6, SPTBN1, RGS2, SPOCK2, NR4A2, SPOCK3,
TUBB2A, ADM, ID1, PMAIP1, H2AJ, GSTA3, H4C5, PRKAR2A, NDUFAF5, TBL2, SLC14A2, H2AC17, ZNF750, ABCF2, CTRL, AHNAK, FOS, EGR1, ATF3, CTSG, SIX2, SNORA21, PDCD6, RORA, TP53I11,
ETS2, SOX9, MADCAM1, RPS3A, MUC5B, MYL4, CCN2, CCN1, CXCR4, H3-3B, LIF, DLX2, JUNB, MSX1, FOSB, TLE4, EDN2, MT1HL1, JUN, OTOR, NGDN, MDM2, HIC2, KMT2A, HBEGF,
OLFML2B, SAG, MNMIP1, TCHH, GADD45G, DUSP1, GUCA1A, IER5, FZD1, EGFR, SGK1, NR4A1, INO80D, BTG2, ID2, ARC, PRB1, COL7A1, CDKN1C, HOXA5, CD300C, NHLH2, SERPINI2, PYHIN1, SAT1

Decreased expression (100):
- ADNP (activity dependent neuroprotector homeobox)
- RSBN1 (round spermatid basic protein 1)
- PTPN3 (protein tyrosine phosphatase non-receptor type 3)
- MRTFB (myocardin related transcription factor B)
- ZBTB24 (zinc finger and BTB domain containing 24)
- KMT5B (lysine methyltransferase 5B)
- METTL18 (methyltransferase 18, RPL3 N3(tau)-histidine)
- ZBED5 (zinc finger BED-type containing 5)
- NRBF2 (nuclear receptor binding factor 2)
- SIRT1 (sirtuin 1)
- HJURP (Holliday junction recognition protein)
- EFNA4 (ephrin A4)
- HILPDA (hypoxia inducible lipid droplet associated)
- SETD5 (SET domain containing 5)
- ARHGAP12 (Rho GTPase activating protein 12)
- BRINP3 (BMP/retinoic acid inducible neural specific 3)
- RDH14 (retinol dehydrogenase 14)
- BANP (BTG3 associated nuclear protein)
- ZNF267 (zinc finger protein 267)
- PPAN (peter pan homolog)
- TBK1 (TANK binding kinase 1)
- ZHX2 (zinc fingers and homeoboxes 2)
- TBPL1 (TATA-box binding protein like 1)
- PRR15L (proline rich 15 like)
- KBTBD2 (kelch repeat and BTB domain containing 2)
- ARMC7 (armadillo repeat containing 7)
- ZNF443 (zinc finger protein 443)
- ING3 (inhibitor of growth family member 3)
- PTRH2 (peptidyl-tRNA hydrolase 2)
- CTCF (CCCTC-binding factor)
- DKK1 (dickkopf Wnt signaling pathway inhibitor 1)
- RNF111 (ring finger protein 111)
- PPP1R8 (protein phosphatase 1 regulatory subunit 8)
- FADD (Fas associated via death domain)
- ASPM (assembly factor for spindle microtubules)
- RANBP6 (RAN binding protein 6)
- MSL2 (MSL complex subunit 2)
- ZCCHC2 (zinc finger CCHC-type containing 2)
- TNFRSF1A (TNF receptor superfamily member 1A)
- PUM2 (pumilio RNA binding family member 2)
- CASP8AP2 (caspase 8 associated protein 2)
- CBLL1 (Cbl proto-oncogene like 1)
- TYW2 (tRNA wybutosine-synthesizing protein 2)
- IRS1 (insulin receptor substrate 1)
- ZNF107 (zinc finger protein 107)
- TRIM32 (tripartite motif containing 32)
- PPM1D (protein phosphatase, Mg2+/Mn2+ dependent 1D)
- PPRC1 (PPARG related coactivator 1)
- NUP153 (nucleoporin 153)
- TAF5 (TATA-box binding protein associated factor 5)
- HAUS3 (HAUS augmin like complex subunit 3)
- ST3GAL1 (ST3 beta-galactoside alpha-2,3-sialyltransferase 1)
- C2CD2 (C2 calcium dependent domain containing 2)
- FBXO34 (F-box protein 34)
- NDC80 (NDC80 kinetochore complex component)
- ZNF232 (zinc finger protein 232)
- RBM7 (RNA binding motif protein 7)
- RASGRP1 (RAS guanyl releasing protein 1)
- NCK1 (NCK adaptor protein 1)
- CSTF1 (cleavage stimulation factor subunit 1)
- JMJD1C (jumonji domain containing 1C)
- RPP38 (ribonuclease P/MRP subunit p38)
- NFE2L2 (NFE2 like bZIP transcription factor 2)
- TGS1 (trimethylguanosine synthase 1)
- SETX (senataxin)
- ABL1 (ABL proto-oncogene 1, non-receptor tyrosine kinase)
- GPATCH1 (G-patch domain containing 1)
- RBM15 (RNA binding motif protein 15)
- DNAAF2 (dynein axonemal assembly factor 2)
- TIPARP (TCDD inducible poly(ADP-ribose) polymerase)
- CLK4 (CDC like kinase 4)
- LEMD3 (LEM domain containing 3)
- ZNF217 (zinc finger protein 217)
- ERCC6L (ERCC excision repair 6 like DNA helicase)
- ZBTB10 (zinc finger and BTB domain containing 10)
- PLEKHF2 (pleckstrin homology and FYVE domain containing 2)
- WDR5B (WD repeat domain 5B)
- ZC3H4 (zinc finger CCCH-type containing 4)
- BRIX1 (biogenesis of ribosomes BRX1)
- EIF2AK3 (eukaryotic translation initiation factor 2 alpha kinase 3)
- CDR2 (cerebellar degeneration related protein 2)
- SEC24B (SEC24 homolog B, COPII component)
- ARID5B (AT-rich interaction domain 5B)
- TMEM131L (transmembrane 131 like)
- E2F6 (E2F transcription factor 6)
- MED17 (mediator complex subunit 17)
- AMD1 (adenosylmethionine decarboxylase 1)
- RCOR1 (REST corepressor 1)
- GRHL2 (grainyhead like transcription factor 2)
- URB2 (URB2 ribosome biogenesis homolog)
- SCAF8 (SR-related CTD associated factor 8)
- CHD1 (chromodomain helicase DNA binding protein 1)
- IFRD1 (interferon related developmental regulator 1)
- MGA (MAX dimerization protein MGA)
- NRIP1 (nuclear receptor interacting protein 1)
- AMIGO2 (adhesion molecule with Ig like domain 2)
- ZNHIT6 (zinc finger HIT-type containing 6)
- TLK2 (tousled like kinase 2)
- KIF16B (kinesin family member 16B)
- ZNF143 (zinc finger protein 143)
